Sivelestat (sodium tetrahydrate)_Hs 766T
Homo sapiens, Harmonizome dataset Tahoe Therapeutics Tahoe 100M Perturbation Atlas

Sivelestat (sodium tetrahydrate) perturbation in Hs 766T cell line (Tahoe Therapeutics)

Set type: drug perturbation
Association: gene-drug perturbation associations by differential expression of gene following drug perturbation
Measurement: gene expression by RNA-seq

Increased expression (100):
CD55 IL1RAPL1 FLNB MTSS1 DPYD TIMP3 PDE4D SLC35F3 KCNMA1 LMO7 MACF1 PSD3 TRIO PODXL PALM2AKAP2 HIVEP3 AHNAK MYOF ASPH PLEC GRB10 DDX60L SULF1 ITGA6 LDHA
DOCK5 PDLIM5 MEF2A AKAP13 ANO1 PTK2 HSPG2 ASAP1 MYH9 ZC3HAV1 CEMIP RABGAP1L NDRG1 PLS3 RAD51B ASAP2 MECOM RIGI MSN EXT1 ENO1 MAP4K4 TGM2 EFNA5 FUT8
RASAL2 ADAMTS6 SAMD9 SMYD3 ZEB1 HMGA2 MYO10 CDK6 HERC4 GBE1 AMOTL1 CDH11 MCL1 BCAR3 UTRN SULF2 NCOR2 RAI14 PRELID2 PICALM DST ST3GAL6 CMIP THSD4 EXOC4
ALCAM MBOAT2 FNIP1 HSP90B1 IFIT2 MAML2 CSMD2 NRIP1 CLIC4 MPRIP LAMC2 APLP2 TSC22D1 HSD17B2 FNDC3B EGFR NEK7 ANKRD11 INTS6 FOXO1 RNF217 PGK1 RERE DGKH MEGF6

Decreased expression (100):
- GAPDH (glyceraldehyde-3-phosphate dehydrogenase)
- TMSB10 (thymosin beta 10)
- RPS21 (ribosomal protein S21)
- MT2A (metallothionein 2A)
- PTMA (prothymosin alpha)
- TPT1 (tumor protein, translationally-controlled 1)
- RPS6 (ribosomal protein S6)
- RPLP1 (ribosomal protein lateral stalk subunit P1)
- RPLP2 (ribosomal protein lateral stalk subunit P2)
- RPS8 (ribosomal protein S8)
- TMSB4X (thymosin beta 4 X-linked)
- ARL6IP1 (ARL6 interacting reticulophagy regulator 1)
- S100A10 (S100 calcium binding protein A10)
- RPL12 (ribosomal protein L12)
- RPS19 (ribosomal protein S19)
- RPL11 (ribosomal protein L11)
- B2M (beta-2-microglobulin)
- LMNA (lamin A/C)
- RPS13 (ribosomal protein S13)
- RPL35A (ribosomal protein L35a)
- EIF1 (eukaryotic translation initiation factor 1)
- RPL8 (ribosomal protein L8)
- S100A6 (S100 calcium binding protein A6)
- S100A2 (S100 calcium binding protein A2)
- PSMA7 (proteasome 20S subunit alpha 7)
- MARCKS (myristoylated alanine rich protein kinase C substrate)
- CLU (clusterin)
- IFITM3 (interferon induced transmembrane protein 3)
- STC1 (stanniocalcin 1)
- RPS27A (ribosomal protein S27a)
- RPL34 (ribosomal protein L34)
- RPS12 (ribosomal protein S12)
- GNAS (GNAS complex locus)
- RPL37 (ribosomal protein L37)
- GOLGA4 (golgin A4)
- RPL37A (ribosomal protein L37a)
- SLC25A5 (solute carrier family 25 member 5)
- EIF2S2 (eukaryotic translation initiation factor 2 subunit beta)
- RPL19 (ribosomal protein L19)
- HLA-B (major histocompatibility complex, class I, B)
- RPL26 (ribosomal protein L26)
- RPL30 (ribosomal protein L30)
- RPL23 (ribosomal protein L23)
- MT1X (metallothionein 1X)
- RPL35 (ribosomal protein L35)
- RPL5 (ribosomal protein L5)
- ATP5F1E (ATP synthase F1 subunit epsilon)
- CNRIP1 (cannabinoid receptor interacting protein 1)
- RPL27A (ribosomal protein L27a)
- FTL (ferritin light chain)
- S100A4 (S100 calcium binding protein A4)
- RPS23 (ribosomal protein S23)
- RPL32 (ribosomal protein L32)
- RPS27 (ribosomal protein S27)
- RPS24 (ribosomal protein S24)
- DSTN (destrin, actin depolymerizing factor)
- TAF1D (TATA-box binding protein associated factor, RNA polymerase I subunit D)
- ID1 (inhibitor of DNA binding 1)
- IRF2BP2 (interferon regulatory factor 2 binding protein 2)
- RPL7A (ribosomal protein L7a)
- UQCRB (ubiquinol-cytochrome c reductase binding protein)
- RPS3 (ribosomal protein S3)
- RACK1 (receptor for activated C kinase 1)
- PNRC1 (proline rich nuclear receptor coactivator 1)
- IER3 (immediate early response 3)
- RPL36A (ribosomal protein L36a)
- CAVIN1 (caveolae associated protein 1)
- LGALS1 (galectin 1)
- RPLP0 (ribosomal protein lateral stalk subunit P0)
- RPS14 (ribosomal protein S14)
- RPL36 (ribosomal protein L36)
- IFITM1 (interferon induced transmembrane protein 1)
- RPS29 (ribosomal protein S29)
- COX4I1 (cytochrome c oxidase subunit 4I1)
- ALDH3A1 (aldehyde dehydrogenase 3 family member A1)
- RPS4X (ribosomal protein S4 X-linked)
- H1-0 (H1.0 linker histone)
- VDAC1 (voltage dependent anion channel 1)
- KRT17 (keratin 17)
- RPL17-C18orf32 (RPL17-C18orf32 readthrough)
- FSCN1 (fascin actin-bundling protein 1)
- SH3BGRL3 (SH3 domain binding glutamate rich protein like 3)
- SF3B2 (splicing factor 3b subunit 2)
- PRRC2C (proline rich coiled-coil 2C)
- RPL9 (ribosomal protein L9)
- RPS20 (ribosomal protein S20)
- RPL28 (ribosomal protein L28)
- RPS25 (ribosomal protein S25)
- UBE2B (ubiquitin conjugating enzyme E2 B)
- PNISR (PNN interacting serine and arginine rich protein)
- RPL31 (ribosomal protein L31)
- NAP1L1 (nucleosome assembly protein 1 like 1)
- KDM3A (lysine demethylase 3A)
- NAMPT (nicotinamide phosphoribosyltransferase)
- RPL18 (ribosomal protein L18)
- YBX3 (Y-box binding protein 3)
- DUSP6 (dual specificity phosphatase 6)
- SQLE (squalene epoxidase)
- LUC7L3 (LUC7 like 3 pre-mRNA splicing factor)
- RPL7 (ribosomal protein L7)
